Organism: Homo sapiens
Source: Harmonizome dataset CM4AI KOLF21J CRISPRi Gene Perturbation Atlas
Set type: gene perturbation
Association: gene-gene perturbation associations by differential expression of gene A following perturbation of gene B
Measurement: gene expression by RNA-seq

Increased expression (198):
POPDC2, FETUB, HSD3B2, OLFM4, DIRAS3, TRIM74, SPRR1B, ADGB, POSTN, PAX9, C8orf48, NYAP2, CEMP1, MS4A4E, PI16, IGFL2, BTC, GLUD2, SIRPB2, HAS1, NOTUM, BFSP2, VSX1, PRDM12, GMPPB,
FAM9B, PMCH, CD34, ANKRD30B, B3GNT6, KRT72, C1orf146, LRRC10B, NQO1, KCNE4, RASD1, MAGED4, COPZ2, LBX2, MYBPHL, SRMS, MYOCOS, GGTA1, SELP, C3AR1, RSPH4A, ABCC12, OR52E4, SPATA25, DEPP1,
CCN6, LOC114841035, LINC02268, CPNE8-AS1, H4C14, SMIM35, LY6L, H1-7, ELOA2, KRTAP7-1, F5, S100B, CDKN2C, INSRR, HSPB6, SP140, IL31RA, CCR6, ENPP7, GSC, UTS2, GATA4, CSAG2, MS4A3, MS4A5,
BEST3, NPIPB8, PNPLA1, SASH3, COXFA4L2, DLX2, SLC32A1, PRM1, TIGD3, PCP2, ANKRD61, PENK, HHLA2, AQP6, GRK1, CTSG, TAS2R50, DQX1, GPR12, PGR, OR52L1, FNDC9, GOLGA6D, SLC6A17, CLEC9A,
NT5DC4, ITGAM, HK3, KLK7, KLK11, PNLIP, LRRK2, P2RX1, RGCC, SEC14L3, OR52K1, COX7B2, CLEC4E, CLEC4C, HKDC1, ZNF366, MORC1, VTCN1, TBC1D26, HIGD2B, SUN3, ABCA10, ABCA13, GPR149, POTEI,
ZNF534, SERPINB5, NPAS4, APOL6, APOL1, ANKRD2, TMIGD3, FAIM2, SMIM22, MSMP, MUC5AC, GPR50, TSPAN19, IL12A, OR13G1, CRIP2, ZNF354B, DGCR6, FOXN4, SLC2A6, SPCS3, CACNA1C, COASY, PIMREG, RGS22,
NEK11, FZD2, LYRM7, RAPGEF4, GABARAPL2, TTN, INAVA, RFTN1, WDR4, MRPL24, GJC3, PCCB, SND1, TMPRSS15, NKPD1, C15orf62, EVI2A, MRPL47, POLR2C, ID1, PUF60, XRCC4, ETFB, H2BC12, LRRC55,
SERPINE3, CAND2, ALOX15, CLEC4G, PCDHB12, CPZ, PPEF1, ELMO3, FSTL4, MLH1, C8orf88, TRIM27, HMBOX1, SLC5A5, CCDC148, ZNF461, SFXN4, MSANTD4, ZNF318, BEX5, IRS1, YWHAH, ZSCAN12

Decreased expression (116):
- MYT1L (myelin transcription factor 1 like)
- R3HDML (R3H domain containing like)
- APOA1 (apolipoprotein A1)
- CD226 (CD226 molecule)
- PROB1 (proline rich basic protein 1)
- NLRP1 (NLR family pyrin domain containing 1)
- GPR179 (G protein-coupled receptor 179)
- PPP1R3A (protein phosphatase 1 regulatory subunit 3A)
- PIRT (phosphoinositide interacting regulator of transient receptor potential channels)
- KCNH4 (potassium voltage-gated channel subfamily H member 4)
- CMPK2 (cytidine/uridine monophosphate kinase 2)
- GNG8 (G protein subunit gamma 8)
- DUSP26 (dual specificity phosphatase 26)
- NCS1 (neuronal calcium sensor 1)
- TMEM184A (transmembrane protein 184A)
- TXLNB (taxilin beta)
- ADTRP (androgen dependent TFPI regulating protein)
- SLC25A41 (solute carrier family 25 member 41)
- TFEC (transcription factor EC)
- ASPA (aspartoacylase)
- SPMAP2L (sperm microtubule associated protein 2 like)
- LEF1 (lymphoid enhancer binding factor 1)
- C7orf57 (chromosome 7 open reading frame 57)
- HAL (histidine ammonia-lyase)
- DOK7 (docking protein 7)
- RAMP1 (receptor activity modifying protein 1)
- PCDHGA11 (protocadherin gamma subfamily A, 11)
- BNC1 (basonuclin zinc finger protein 1)
- DRC5 (dynein regulatory complex subunit 5)
- CCDC27 (coiled-coil domain containing 27)
- EMP2 (epithelial membrane protein 2)
- PDCD1LG2 (programmed cell death 1 ligand 2)
- SPMIP9 (sperm microtubule inner protein 9)
- OR52N2 (olfactory receptor family 52 subfamily N member 2)
- CDHR5 (cadherin related family member 5)
- SPEF1 (sperm flagellar and cilia associated 1)
- ZC3H11C (zinc finger CCCH-type containing 11C)
- SLC52A1 (solute carrier family 52 member 1)
- MPV17L (MPV17 mitochondrial inner membrane protein like)
- CDC20B (cell division cycle 20B)
- FATE1 (fetal and adult testis expressed 1)
- DYDC1 (DPY30 domain containing 1)
- VILL (villin like)
- SMURF1 (SMAD specific E3 ubiquitin protein ligase 1)
- THAP3 (THAP domain containing 3)
- KMT2C (lysine methyltransferase 2C)
- CRABP2 (cellular retinoic acid binding protein 2)
- EIF2B5 (eukaryotic translation initiation factor 2B subunit epsilon)
- SPMIP2 (sperm microtubule inner protein 2)
- FBXO46 (F-box protein 46)
- CD74 (CD74 molecule)
- DNAJC17 (DnaJ heat shock protein family (Hsp40) member C17)
- CTDSP2 (CTD small phosphatase 2)
- ZNF713 (zinc finger protein 713)
- AK5 (adenylate kinase 5)
- UGGT1 (UDP-glucose glycoprotein glucosyltransferase 1)
- TSLIG3B (tRNA splicing ligase complex subunit 3B)
- ATXN2 (ataxin 2)
- GPC3 (glypican 3)
- MAF (MAF bZIP transcription factor)
- PARPBP (PARP1 binding protein)
- TYW1B (tRNA-yW synthesizing protein 1 homolog B)
- AJM1 (apical junction component 1 homolog)
- CD40 (CD40 molecule)
- NPIPA2 (nuclear pore complex interacting protein family member A2)
- ERICH1 (glutamate rich 1)
- XYLB (xylulokinase)
- LPAR3 (lysophosphatidic acid receptor 3)
- DDX42 (DEAD-box helicase 42)
- MTMR3 (myotubularin related protein 3)
- RFK (riboflavin kinase)
- MROH6 (maestro heat like repeat family member 6)
- CES3 (carboxylesterase 3)
- PLN (phospholamban)
- ACADL (acyl-CoA dehydrogenase long chain)
- PPCS (phosphopantothenoylcysteine synthetase)
- SLC31A1 (solute carrier family 31 member 1)
- INO80C (INO80 complex subunit C)
- PRRC1 (proline rich coiled-coil 1)
- LCNL1 (lipocalin like 1)
- SLC22A14 (solute carrier family 22 member 14)
- ZSCAN22 (zinc finger and SCAN domain containing 22)
- RAB29 (RAB29, member RAS oncogene family)
- CNTN2 (contactin 2)
- TSPEAR (thrombospondin type laminin G domain and EAR repeats)
- MATCAP2 (microtubule associated tyrosine carboxypeptidase 2)
- FLACC1 (flagellum associated containing coiled-coil domains 1)
- SVBP (small vasohibin binding protein)
- GPR183 (G protein-coupled receptor 183)
- PGBD4 (piggyBac transposable element derived 4)
- MTCP1 (mature T cell proliferation 1)
- SKA3 (spindle and kinetochore associated complex subunit 3)
- LRRC28 (leucine rich repeat containing 28)
- RAF1 (Raf-1 proto-oncogene, serine/threonine kinase)
- GIGYF2 (GRB10 interacting GYF protein 2)
- PYCR2 (pyrroline-5-carboxylate reductase 2)
- CADM2 (cell adhesion molecule 2)
- PIP5K1B (phosphatidylinositol-4-phosphate 5-kinase type 1 beta)
- TRIM59 (tripartite motif containing 59)
- DNAJC6 (DnaJ heat shock protein family (Hsp40) member C6)
- MYLK3 (myosin light chain kinase 3)
- TST (thiosulfate sulfurtransferase)
- MAPKAPK3 (MAPK activated protein kinase 3)
- EVI5L (ecotropic viral integration site 5 like)
- PLK3 (polo like kinase 3)
- DHCR7 (7-dehydrocholesterol reductase)
- LNX2 (ligand of numb-protein X 2)
- CADPS2 (calcium dependent secretion activator 2)
- SLC25A28 (solute carrier family 25 member 28)
- NEMP1 (nuclear envelope integral membrane protein 1)
- LRP4 (LDL receptor related protein 4)
- BCORL1 (BCL6 corepressor like 1)
- MYO10 (myosin X)
- ITM2A (integral membrane protein 2A)
- C6orf163 (chromosome 6 open reading frame 163)
- MTNAP1 (mitochondrial nucleoid associated protein 1)

Gene list: GFUS
GDP-L-fucose synthase (NCBI Entrez Gene Database, 7264)
